Organism: Homo sapiens
Source: Enrichr library LINCS L1000 Chem Pert
Set type: genes differentially expressed after treatment with a drug or compound
Resource: https://clue.io/

Up-regulated or higher (129):
ABCA5 ABR ACAA2 ACAT2 ACKR4 ACKR5 ADAM20 ADAMTS7 ADSL AKAP9 AKR1C2 ALDH4A1 ALDH7A1 ALDOB ANKRA2 APBA1 APBB2 APLNR APOE AQP5 ARHGAP11A ARL4C ASAP3 ASMTL ATP2A3
ATP2B1 ATP6V0A1 ATP6V0A2 AURKA BAP1 BATF BECN1 BIRC2 C10orf95 C11orf71 C1orf35 C6orf120 CA14 CACNA1D CBFB CCDC59 CCN1 CCNA1 CCNA2 CCND2 CCND3 CDK13 CDKN2A CDO1 CHD5
CMA1 COPS7B COPS8 COPZ2 CPN2 CPNE6 CREG1 CTBP2 CXCL10 CYP1A2 DAPK1 DENR DHRS12 DICER1 DNAH3 DNMT3L DPT DRD1 DUSP22 ECH1 EEF1D EHBP1 EHD4 ERVMER34-1 ESRRA
EZH1 FASTKD5 FBXL12 FCN1 FKBP3 FOXC2 FRMPD1 FZD2 GHR GINS2 GNAS GNAT1 GRTP1 H2AX HBS1L HECW1 HERC6 HOOK2 HSPH1 IGHM IMPDH1 ITCH ITGB4 MAP3K4 MARS1
MCTP1 MELK MIF MLF1 MTF2 NALF2 NPAS1 NUDCD3 OLFML2B PIN1P1 PLEKHM1 PPIL2 PRCP PTPN6 RAB3GAP2 RIPOR1 RPS6KA1 SOX11 STK10 TAF6 TAX1BP1 TEDC2 TEF TGFB2 WASHC3
ZNF816 ZNF839 ZNF84 ZZEF1

Down-regulated or lower (113):
- AASDHPPT (aminoadipate-semialdehyde dehydrogenase-phosphopantetheinyl transferase)
- ACTR2 (actin related protein 2)
- ADAMTS9 (ADAM metallopeptidase with thrombospondin type 1 motif 9)
- ADORA1 (adenosine A1 receptor)
- ALX3 (ALX homeobox 3)
- AQP1 (aquaporin 1 (Colton blood group))
- AQP9 (aquaporin 9)
- ARID4A (AT-rich interaction domain 4A)
- ASCL1 (achaete-scute family bHLH transcription factor 1)
- ASGR1 (asialoglycoprotein receptor 1)
- ATP2C1 (ATPase secretory pathway Ca2+ transporting 1)
- ATP5PD (ATP synthase peripheral stalk subunit d)
- AZIN1 (antizyme inhibitor 1)
- B3GALT1 (beta-1,3-galactosyltransferase 1)
- B3GNT3 (UDP-GlcNAc:betaGal beta-1,3-N-acetylglucosaminyltransferase 3)
- BORA (BORA aurora kinase A activator)
- BTF3 (basic transcription factor 3)
- CALY (calcyon neuron specific vesicular protein)
- CAPN10 (calpain 10)
- CAPZA2 (capping actin protein of muscle Z-line subunit alpha 2)
- CD24 (CD24 molecule)
- CDKN1C (cyclin dependent kinase inhibitor 1C)
- CDV3 (CDV3 homolog)
- CGGBP1 (CGG triplet repeat binding protein 1)
- CISD1 (CDGSH iron sulfur domain 1)
- COL6A1 (collagen type VI alpha 1 chain)
- COX5B (cytochrome c oxidase subunit 5B)
- CREB3L1 (cAMP responsive element binding protein 3 like 1)
- CREBBP (CREB binding lysine acetyltransferase)
- CSPG5 (chondroitin sulfate proteoglycan 5)
- DAXX (death domain associated protein)
- DEGS1 (delta 4-desaturase, sphingolipid 1)
- DFFB (DNA fragmentation factor subunit beta)
- DMAC2L (distal membrane arm assembly component 2 like)
- DNAH17 (dynein axonemal heavy chain 17)
- DNAI2 (dynein axonemal intermediate chain 2)
- DOCK6 (dedicator of cytokinesis 6)
- DRAM1 (DNA damage regulated autophagy modulator 1)
- DRAP1 (DR1 associated protein 1)
- DYRK1B (dual specificity tyrosine phosphorylation regulated kinase 1B)
- EFCAB14 (EF-hand calcium binding domain 14)
- EIF4A1 (eukaryotic translation initiation factor 4A1)
- EIF4EBP1 (eukaryotic translation initiation factor 4E binding protein 1)
- EIF5 (eukaryotic translation initiation factor 5)
- EMX1 (empty spiracles homeobox 1)
- EP300 (EP300 lysine acetyltransferase)
- ERAP1 (endoplasmic reticulum aminopeptidase 1)
- FAM149B1 (family with sequence similarity 149 member B1)
- FMO2 (flavin containing dimethylaniline monoxygenase 2)
- FOXM1 (forkhead box M1)
- FUT9 (fucosyltransferase 9)
- GAA (alpha glucosidase)
- GNG11 (G protein subunit gamma 11)
- GNG5 (G protein subunit gamma 5)
- GPAA1 (glycosylphosphatidylinositol anchor attachment 1)
- GZMB (granzyme B)
- HDAC6 (histone deacetylase 6)
- HHEX (hematopoietically expressed homeobox)
- HNRNPU (heterogeneous nuclear ribonucleoprotein U)
- HRC (histidine rich calcium binding protein)
- IGFBP1 (insulin like growth factor binding protein 1)
- INPP5K (inositol polyphosphate-5-phosphatase K)
- ITGBL1 (integrin subunit beta like 1)
- ITPK1 (inositol-tetrakisphosphate 1-kinase)
- ITSN1 (intersectin 1)
- KCNJ5 (potassium inwardly rectifying channel subfamily J member 5)
- KRT8P12 (keratin 8 pseudogene 12)
- LDB3 (LIM domain binding 3)
- LGALS8 (galectin 8)
- LMX1B (LIM homeobox transcription factor 1 beta)
- LPGAT1 (lysophosphatidylglycerol acyltransferase 1)
- MAPKAPK2 (MAPK activated protein kinase 2)
- MTCL1 (microtubule crosslinking factor 1)
- MYO10 (myosin X)
- MYO1F (myosin IF)
- NET1 (neuroepithelial cell transforming 1)
- NIPSNAP1 (nipsnap homolog 1)
- NOP14-AS1 (NOP14 antisense RNA 1)
- NQO2 (N-ribosyldihydronicotinamide:quinone dehydrogenase 2)
- NR4A3 (nuclear receptor subfamily 4 group A member 3)
- NRP2 (neuropilin 2)
- P3H2 (prolyl 3-hydroxylase 2)
- PAK6 (p21 (RAC1) activated kinase 6)
- PCM1 (pericentriolar material 1)
- PIH1D1 (PIH1 domain containing 1)
- PIK3C3 (phosphatidylinositol 3-kinase catalytic subunit type 3)
- PPP1R12B (protein phosphatase 1 regulatory subunit 12B)
- PPP1R13L (protein phosphatase 1 regulatory subunit 13 like)
- PTPRF (protein tyrosine phosphatase receptor type F)
- PUM2 (pumilio RNA binding family member 2)
- RECK (reversion inducing cysteine rich protein with kazal motifs)
- RFX5 (regulatory factor X5)
- RUSF1 (RUS family member 1)
- SLC25A46 (solute carrier family 25 member 46)
- SMARCC1 (SWI/SNF related BAF chromatin remodeling complex subunit C1)
- SMNDC1 (survival motor neuron domain containing 1)
- SNHG20 (small nucleolar RNA host gene 20)
- SYT1 (synaptotagmin 1)
- SYT11 (synaptotagmin 11)
- TATDN2 (TatD DNase domain containing 2)
- TGFB1 (transforming growth factor beta 1)
- TNFSF13 (TNF superfamily member 13)
- TUBB6 (tubulin beta 6 class V)
- UBE3C (ubiquitin protein ligase E3C)
- VPS72 (vacuolar protein sorting 72 homolog)
- ZNF783 (zinc finger protein 783)
- ZNF79 (zinc finger protein 79)
- ZNF821 (zinc finger protein 821)
- ZNF83 (zinc finger protein 83)
- ZNF862 (zinc finger protein 862)
- ZNHIT2 (zinc finger HIT-type containing 2)
- ZNHIT6 (zinc finger HIT-type containing 6)
- ZWILCH (zwilch kinetochore protein)

Set: CPC006 WSUDLCL2 6H-vorinostat-10.0
